Sciatic Nerve Young Old GSE137504 1
Mus musculus, Enrichr library RNAseq Automatic GEO Signatures Mouse

Study: GSE137504
Set type: genes differentially expressed between conditions of a GEO RNA-seq study

Up-regulated or higher (250):
2310022B05Rik, Aacs, Abca2, Abcb9, Abhd8, Abl1, AC152063.15, Acaca, Acacb, Acly, Acss2, Adamts7, Adcy1, Adra2a, Aldh3b1, Aldoc, Als2, Ank, Ankrd24, Ano8, Arhgef7, Arl10, Atp10b, Bcar3, Bri3bp,
C1qtnf6, Cacna1a, Cacnb3, Camk2b, Caskin2, Cbx6, Ccn4, Cd24a, Cd276, Cdh3, Cers4, Chst2, Cldn19, Cmtm6, Cnih3, Cnmd, Col14a1, Col1a1, Col1a2, Col26a1, Col28a1, Col4a1, Col4a2, Col4a5, Col5a1,
Col5a3, Col7a1, Col8a2, Cracd, Crtc3, Ctnnbip1, Cyp51, D430019H16Rik, Dgcr2, Dhcr24, Dhcr7, Dot1l, Dusp18, Dvl3, Dynlt1a, Efcc1, Egfl7, Elovl6, Emp2, Epn1, Erc1, Erg28, Eva1b, Evi5l, Evl,
Fa2h, Faah, Fads1, Fads2, Fam178b, Fasn, Fbxl18, Fdft1, Fdps, Foxk2, Frmpd1, Fscn1, Gabbr1, Gal3st1, Gas2l1, Gcat, GM10040, Gna12, Gpam, Gramd2a, Gramd4, Gtf3c1, H1f0, H1f10, H2-DMb1, H2-M5,
Hapln2, Hmgcr, Hmgcs1, Hras, Hsd17b7, Hspb2, Idi1, Igflr1, Igsf9, Insig1, Itga3, Itm2a, Itpkb, Kctd11, Kdm6b, Kif13b, Klc1, Klf16, Ldlr, Llgl1, Lox, Lrig1, Lrrc8e, Lrtm2, Lss,
Man1b1, Map1a, Mapk8ip1, Mapkbp1, Mboat1, Mbtps1, Med22, Mettl27, Mfsd2a, Mid1ip1, Mlec, Mmab, Mmp15, Mobp, Mprip, Mpz, Msmo1, Mthfr, Mup14, Mvd, Mvk, Mxd4, Mycl, Nav1, Nek8,
Nid2, Nod1, Npy6r, Nsdhl, Olfml2b, Osbpl5, P3h1, Paqr7, Pard6b, Pcsk4, Pcyt2, Pdgfrb, Pdp2, Peds1, Pgp, Pgs1, Pigq, Plekhg2, Pllp, Pmvk, Pnkd, Ppdpf, Ppp1r16b, Ppp1r26, Mbp,
Prkcq, Prr15, Prrg3, Prx, Pmp22, Rab4b, Rcor2, Reep6, Ric1, Rnf207, Rnpepl1, Rps6ka2, Rundc3a, Sall2, Sardh, Sbk1, Sbspon, Sc5d, Scg5, Scn3b, Sec14l5, Sema4g, Sh3bp5l, Sh3gl3, Slc25a1,
Slc25a10, Slc25a29, Slc26a11, Slc33a2, Slc36a2, Slc41a1, Slc68a1, Slco3a1, Smim1, Sntb1, Acat2, Sorbs1, Spint1, Spon2, Sprtn, Sqle, Srd5a1, Srebf2, St3gal3, Stard4, Ston1, Svil, Syna, Tbxa2r, Tead2,
Tecr, Tekt5, Tet3, Tfg, Tkt, Tlcd1, Tll1, Tm7sf2, Tmco6, Tmem134, Tmem179, Tmem201, Tmem63b, Tmem97, Tspan3, Ugt8a, Vamp1, Vps37c, Yjefn3, Zbtb47, Zc3h7b, Zdhhc8, Zfp512b, Zfyve27

Down-regulated or lower (250):
Aass, Abca1, Abcb1a, Abcc3, AC125149.3, AC149090.1, Acp1, Akr1e1, Angptl4, Anxa1, Anxa3, Anxa5, Aox3, Ap1s2, Ap3m1, Apobec1, Apod, Apoe, Apol7e, Arl11, Aspa, Ass1, Atp1b3, Atp6v0d2, Babam2,
BC021891, Bcl2a1b, Bmp3, Brix1, Btf3, Btg1, C1qbp, C3ar1, Calm2, Casp12, Ccdc174, Ccdc181, Ccl11, Ccz1, Cd22, Cd300a, Cd300c2, Cd44, Cd63, Cd68, Cd84, Cdkn1c, Cdkn2b, Cfdp1, Chd9,
Cldn11, Cln5, Cpxm2, Creg1, Crem, Cript, Crlf1, Ctsb, Ctsl, Ctss, Ctsz, Cxcl16, Cxcr4, Cyp27a1, Cyp4v3, Dnajb9, Dnajc9, Edil3, Efemp1, Emc2, Endou, Ephx2, F3, Fas, Fbxo36,
Fbxo8, Fcgr2b, Fkbp2, Fxyd6, Gabra3, Gbp2, Gch1, Gdf3, Gimap3, Gm10163, Gm15446, Gm15500, Gm2619, Gm42857, Gm7609, Gm8355, Gm8874, Gnl3, Gpbp1, Gpc3, Gpnmb, Gpr176, Gsta4, Gtf2f1, Gtpbp4,
Gusb, Gypc, Hck, Herc6, Hexb, Hnrnpd, Hpgds, Hprt1, Hsdl2, Hsp90aa1, Hspa2, Ifit3, Ifit3b, Ifngr1, Igkc, Itgax, Jun, Kcnj10, Kcns3, Laptm4a, Laptm4b, Laptm5, Lgals1, Lgals3, Lhfpl2,
Lilra5, Lilrb4a, Lilrb4b, Lrrc1, Lrrc58, Luzp2, Lyz2, Manf, Mdfic, Med19, Med6, Megf10, Mfsd1, Mis12, Mkx, Mlph, Mpeg1, Mphosph10, Ms4a7, Myo1f, Nap1l1, Nbn, Nckap1l, Nmd3, Nme7,
Nnat, Nop14, Ntn4, Nucleolin, Osmr, Otulinl, P4ha2, P4ha3, Pa2g4, Paqr5, Parp14, Pbdc1, Pbx3, Pcna, Pdia3, Peg10, Pianp, Pak1, Plat, Pole3, Ppp2r2c, Prkar2b, Prkcz, Ptgfr, Rab32,
Rasgef1b, Rexo2, Rnd3, Rock2, RP24-560O24.2, Rpap3, Rpl37, Rps23, Rps24, Rsl1d1, Rufy4, Runx1, Sat1, Scarb2, Sema4f, Serpine2, Sh3kbp1, Shh, Slamf7, Slc1a2, Slc7a4, Slc9a9, Slc9b2, Smndc1, Smoc1,
Snapin, Snhg11, Snrpd1, Snw1, Snx10, Snx6, Spg21, Srd5a2, Srp54a, Srxn1, Stra6l, Taf15, Tagln2, Tex15, Thoc1, Thsd4, Thumpd1, Thy1, Tmem140, Tmem144, Tmem59l, Tnc, Tnfrsf11b, Lcp1, Tpt1-ps3,
Trem2, Trim59, Tspan6, Ttc12, Tuft1, Tyrobp, Ube2k, Usp11, Usp14, Utp14a, Vmn1r-ps128, Vps26a, Vstm2b, Wdr75, Wnt7b, Xbp1, Ywhah, Ywhaq, Zbtb16, Zc3hav1, Zfp110, Zfp68, Zfp709, Zfp995, Zmat2
